Gene set: CASKIN2
Species: Homo sapiens
Database: Harmonizome dataset CM4AI KOLF21J CRISPRi Gene Perturbation Atlas
Description: CASK interacting protein 2. This gene encodes a large protein that contains six ankyrin repeats, as well as a Src homology 3 (SH3) domain and two sterile alpha motif (SAM) domains, which may be involved in protein-protein interactions. The C-terminal portion of this protein is proline-rich and contains a conserved region. A related protein interacts with calcium/calmodulin-dependent serine protein kinase (CASK). Alternative splicing results in multiple transcript variants. [provided by RefSeq, Mar 2013] (NCBI Entrez Gene Database, 57513)
Set type: gene perturbation
Association: gene-gene perturbation associations by differential expression of gene A following perturbation of gene B
Measurement: gene expression by RNA-seq

Increased expression (217):
KLK4, MBOAT4, RHEX, CLCNKB, TF, BMP3, BMX, FBXO40, PTPRB, PXT1, FPR1, DRP2, P2RY2, LIPT2-AS1, KRTAP13-4, MAGEC3, NWD1, SBSN, LCN15, ASIC3, GOLGA8R, MYOC, RRAD, TDRD1, TM4SF20,
OLIG3, ADAMTSL5, OLIG2, CA9, LILRB3, FLI1, ZNF441, TRIM74, MYPN, TTLL8, ACER1, GAD2, GPAT2, SLC22A7, STMN4, MYL4, SLC2A5, CRYAA, ACY3, APOBEC3A, VSX1, ACSL5, TREML1, BDKRB2, HRG,
RAX, CFAP99, ZNF280A, VIT, CLDN9, ITK, IL31RA, REP15, MSX1, GLP2R, OR9H1, GATA2, CDKN2C, PGLYRP3, RGS21, OR7D2, ALG10B, GPR83, OR51M1, FAM153A, NDST4, GPR37L1, MGAM2, ANKRD22, HEATR9,
KNG1, MS4A4E, USP26, FAM167A, SLC6A4, COL20A1, ENPP6, SBK3, ACR, USH1G, ZNF98, PRB1, CAMP, PHACTR3, SEC14L3, VWA7, CLEC18C, H2AC19, IFITM5, AGXT2, GSG1L2, WDR97, CGB7, POU2AF1, OAZ3,
UGT2B10, RNASE11, PCARE, SPATA46, AQP6, RESP18, ASCL3, CER1, HOPX, ZNF831, SLC17A2, DRC7, CNGB1, CCDC70, CPN2, POU4F1, GPR150, TSPAN16, MYLK2, LRRC25, CYP2D6, H4C12, AGAP2, BCL2A1, C20orf144,
EGR4, EHF, ZMYND10, ANGPTL8, CMTM5, RORC, DNAJC22, ARX, ABCA13, AANAT, GLT6D1, HBG2, AMDHD1, TPH1, SERPINC1, LPO, ISLR2, CXCL13, LRRC32, NGB, HTD2, ASCL1, EDN2, DYDC1, KCNK4,
CCL22, PWWP3B, A3GALT2, TP53AIP1, NOD2, GOLGA6L10, CST6, TRAF3IP3, SPMAP2L, FSCN3, CYP2J2, PREB, SLC6A3, CORO1A, C22orf15, MAK16, CCNF, C3orf18, CCDC142, SCLT1, ZNF814, ANO1, STON1, GRIN3B, AOAH,
PIWIL4, PREP, TRPV1, INTS4, PWWP3A, SEPHS2, PABIR2, NFKBID, AXDND1, GPR160, DAPL1, ZNG1A, PHLDB2, REDIC1, AIPL1, GSG1L, PHIP, NDUFB6, PENK, SLC22A9, TMEM47, RNF222, CEP250, DCAF4L1, SERPINA5,
KRTAP5-11, SUCO, BCAS2, LARP4B, DNAAF5, TM9SF4, PALM, ADISSP, AUP1, USP22, MCOLN3, CNNM1, SLC37A4, METTL9, CYB5A, FCF1, NARS2

Decreased expression (99):
RBM44, SCT, EPSTI1, FAM78A, AGBL1, ODAD1, RUNDC3A, CXorf65, UCP3, BIN2, PAX6, KCNH3, HCST, IFITM10, MUSK, TRPV5, KCNRG, CSNK2A3, NPIPA5, KCNMB1, SPDEF, GABRA4, TNS4, FUT3, PTPN7,
NOTO, PAPOLB, SPATA9, FOXN4, HTR1B, TMEM238L, GOLGA8H, GREP1, ITGAM, NPFFR1, SLC22A1, RARA, PTP4A1, MR1, CLIC5, LOC107986837, AMBP, DCAF12L2, DES, JUNB, PMFBP1, CENPI, HPS6, CACNB2, MAFF,
ZNF547, SF3B3, F11R, CNDP1, TRIO, C21orf91, METTL18, ANO5, EXOSC5, ANKRD36C, HMGCL, H4C5, FAM50B, ZNF678, COQ7, CDH26, SLC36A1, NOP56, CNTN1, B3GLCT, ARHGEF11, ADH5, MGA, DNAJB7, RANBP3L,
RNF149, PTGES, DBN1, IFI35, RNF43, DCTN5, COL4A2, TAGLN2, CAP1, IRS2, MRC2, MAZ, TMEM175, POLD2, TBC1D17, MRM3, MYCL, CDT1, NCEH1, PAPSS1, LSM11, MIA3, COLEC12, CYB5R5
